Screen: Cell-essential genes in U-178MG
Species: Homo sapiens
Database: BioGRID ORCS
Description: To identify gene hits at an FDR < 0.05, ORCS estimated FDRs for the CERES Avana dataset using customized gold-standard positive and negative sets of genes. The custom positive set included genes essential in at least 90% of cell lines in both the CERES Avana dataset (PMID:29083409) and the 10 lines included in Bertomeu et al. (PMID:29038160). The custom negative set included genes essential in zero cell lines from one of the two datasets and in <=10% of the other dataset.
Cells: U-178MG (Glioma Cell Line)
Setup: Timecourse, 21 Days
Phenotype: cell proliferation
Library: Avana (CRISPRn, knockout, Cas9)
Format: Pool, negative selection
Genes scored: 17670
Analysis: CERES
Hit criterion: Score.2 (FDR) < 0.05
Study: Meyers RM (2017), PMID 29083409

Hits (1492):
TBC1D3C, WEE1, RAN, RPL8, GUK1, PRPF19, RPS11, ESPL1, EIF2S1, PSMA1, PSMD7, RPS20, SNRPD1, CDC23, HNRNPK, HAUS1, POLE2, SF1, DDX56, BUD31, MED11, TXNL4A, GINS1, PCNA, SNRNP200,
PSMG4, NUF2, PSMB3, FAU, COPB1, PRPF8, POLR2B, SNRPA1, RPS15A, PSMD4, OSGEP, DDX54, RPL23, POLR3H, TNPO3, RCC1, TMED7, TBC1D3H, RACK1, VCP, SF3A1, RPL18, YARS1, FARSB, PSMB5,
POLR3B, RPS29, TOP2A, DYNC1H1, POLR3A, EIF3CL, TRAPPC1, NIP7, CCT4, RAD21, RFC3, LUC7L3, ATP6V0C, POLR2L, SNRPF, GINS2, ATP6V1F, LONP1, DTL, RBM22, SAP30BP, CHMP6, NFS1, ATP6V1B2, DBR1,
PI4KA, CDC20, NCBP2, PSMD14, LSM2, PCBP2, DDX55, SF3B5, SRSF11, SMU1, SNRPE, RPL12, SPCS3, SNW1, PPWD1, POLR2J, SNRPD3, SARS1, XRN2, CTCF, PRPF31, DDX41, EIF5, GTF2E1, SMC2,
PSMA6, CLNS1A, MAK16, RNPC3, POLR1C, TXN, MYC, QARS1, RRM2, SPC24, FCF1, UBL5, PUF60, DYNLRB1, RRP15, NIFK, PRELID1, RSL24D1, NOP10, MASTL, RPL26, CFAP298, SRSF2, VPS25, RPL5,
COPS6, CCT3, NARS1, DAD1, CDK7, TIMELESS, DDX49, DDB1, NSMCE3, TPT1, U2AF1, CDC45, RPL24, EXOSC4, TAF6, RUVBL1, TINF2, NOL10, ETF1, BOP1, SUPV3L1, CDC123, SF3A2, MCM5, SF3B4,
NUP43, ARCN1, SUPT6H, RFC2, TBCA, CCNA2, POLR3K, DHX8, PPP1R2, RPL27, NOP2, SBDS, PSMB2, HNRNPC, XRCC6, SRSF7, RPL7, DONSON, KIF11, CIAO3, ISCU, PSMB4, ANAPC11, PRC1, URB1,
GPN2, UBR4, UTP15, NCAPG, PCBP1, INTS11, RPL37, BRIX1, TUBGCP2, NOP56, GPN1, CDC27, SF3B3, RPLP0, RPS27A, COPS5, POLR2D, NDC80, RRM1, ACTL6A, RPP21, AARS1, POLR1E, ZMAT2, PSMD6,
MED8, MED30, CENATAC, UBTF, RAE1, RPA1, KPNB1, SNAPC1, CDCA8, ATP6V1A, DPAGT1, RPS6, SLC39A7, PHF5A, SNRPB, PSMA7, XAB2, PSMC3, PAK1IP1, TRNT1, RPL9, NUDT21, RPL36, ATP2A2, AIRIM,
GEMIN6, BUD23, SPOUT1, SNRNP27, SUPT5H, PSMD13, EMC3, TRRAP, SEH1L, CHAF1B, TBCB, DHX37, ARL2, GTF3A, GTF2A2, RACGAP1, CNOT3, ARMC7, RPS19, FMC1-LUC7L2, SRP54, ELP6, TARS1, YJU2, POLA2,
RPS16, ROMO1, PMF1, TONSL, RPN1, RABGGTA, PSMD11, RPL4, EEF2, VARS1, HSPA9, WDR43, EIF3B, POLR2E, RPS15, TRAPPC3, RBM39, PSMB6, SS18L2, RPS9, PTPA, PELP1, ANKLE2, IPO7, BUB3,
TOMM22, NOP58, WDR1, MTREX, ANAPC2, TRMT112, ALG2, TUT1, SYS1, CDC16, SRSF3, HYOU1, NUP93, ECD, ERH, DNAJC9, TSR1, PSMA2, CDK1, PDRG1, HSPD1, SRP72, LTO1, LSM4, PRPF6,
POLR3F, THOC7, BIRC5, BORA, KTI12, PSMA5, SNRNP35, BDP1, PDCD2, RMP64, DDX11, DCTN5, ZPR1, KRR1, GSPT1, EIF3I, RPA3, PMPCA, IK, NOP16, GEMIN5, RPL10A, CRCP, RABGGTB, HAUS5,
GOSR2, NELFA, ZBTB11, METTL16, PAFAH1B1, POLR2G, CDCA5, CSNK2B, HSPE1, ATP6V0B, WDR75, NEDD8, NUS1, HARS1, RPL37A, DUT, RUVBL2, TPX2, PSMA4, MAD2L2, PLA2G10, INTS3, SLC7A6OS, UTP4, RBM17,
POLR1A, CPSF1, ATP1A1, AFG3L2, INTS9, WDR74, AHCTF1, SOD1, ALG11, RNMT, HEATR1, NEDD1, GNL2, GBF1, PSMA3, NUP88, WBP11, NHLRC2, POLR1B, CHERP, PRPF38A, SDE2, PCID2, MRPL21, CIAO1,
PRPF38B, DPH3, XPO1, SNAPC3, CENPH, RPL32, USP36, RPL35, RPL18A, NACA, MNAT1, PDCD11, PSMG1, KAT8, RPP40, TBCC, MCM7, TRIAP1, CHMP5, MED17, CHMP2A, NOC3L, DDX47, TUBB, RPP14,
PRPF3, LRR1, MTOR, CPSF4, RPS18, SNAPC5, SSRP1, RPS28, RAB4A, COPA, POLR2A, POLR2C, AURKB, POLR2I, GINS4, U2AF2, TOPBP1, GRPEL1, CENPN, TMA16, CPSF2, EEF1G, COPB2, POP5, SEC13,
DNAJC17, IARS1, PPP1R8, CDAN1, WDR77, ACTR6, DHPS, SNRPD2, ACTR2, SCFD1, CDC6, PLK4, AURKA, PRIM1, SAE1, WDR18, GTF2H4, SEC61A1, EIF2B1, NELFB, ZNG1B, KCMF1, BUB1B, SPC25, WDR12,
TAF5, RNGTT, SMG1, EIF4A1, PHB1, EXOSC8, PPP2R1A, EIF5A, SNRPC, PLK1, ERCC2, RPS17, TSEN54, PGS1, PPA1, RPS14, DCTN6, UTP20, DHX15, TTI1, GAPDH, NUP205, DSN1, COPG1, DDX42,
H3C15, PCF11, MARS2, RPL7A, PSMD3, TAF1C, SEM1, TRAIP, BCLAF1, TIMM10, YRDC, CHAF1A, RGPD6, TICAM2, CRNKL1, STON1-GTF2A1L, CSE1L, CUL1, POP7, DYNC1I2, PKM, CLP1, DDX18, WDR82, EIF2B2,
RBAK-RBAKDN, PDAP1, RPL38, CCDC86, ELP3, GTF2B, MIS18BP1, NOL9, LSM7, INTS5, SEPSECS, RPS8, POLR2K, HAUS6, EEF1A1, CHD4, RTCB, CARS1, POLD2, RPL23A, LRPPRC, GTF2E2, YKT6, ILF3, NSA2,
YARS2, SNRNP70, CCT2, RPL14, COPS4, PELO, EXOSC3, PES1, MOCS3, CINP, GTF3C4, CEP192, ELL, EIF2B3, PAXBP1, EIF6, NCAPG2, EIF3E, MIS18A, ORC6, SMARCB1, FEN1, RPL6, MCM2, TUBG1,
SUMO2, LSG1, AFG2B, THOC3, PSMC5, TOMM20, RPS24, CDT1, PFDN1, TTC1, EIF1AD, RAD9A, PSMD2, DDX24, MBTPS1, ELP5, CENPW, MMS19, MCM4, RPN2, RSL1D1, CLTC, CKAP5, PPP2CA, ATP6V1E1,
NSF, FERMT2, ALDOA, POLD3, ADRM1, UFL1, SMG5, LYRM4, SRP19, RPLP2, EPRS1, PPP1R12A, TOMM40, WDHD1, NUP133, PSMC6, PWP2, GNB1L, PPAN, TCP1, AKIRIN2, EEF1B2, KARS1, RPTOR, SNAPC2,
DDOST, BRF2, RBBP5, EIF3A, LSM8, NAA50, MRPL4, RPL11, RPL13, H2BC11, HDAC3, MFAP1, MED26, NUTF2, PPP1R11, PFN1, UPF1, MDN1, RPAP1, TRAPPC4, SNRPG, NOL12, SRPRA, MVK, DDX21,
TOP3A, RPS5, KIF18A, RPF2, PPP4C, RRP12, SNU13, SRFBP1, TICRR, BRF1, CSTF1, TMEM258, PSMC2, SETD5, FBXO5, RPS25, METTL3, CCDC174, RPF1, UFM1, SART1, UBA2, ATP5MF, GTPBP4, TRAPPC8,
RPL7L1, FIP1L1, TLN1, CDIPT, TAF7, YEATS2, RPS3, GRB2, COX7C, NUCLEOLIN, CENPK, TMED2, KIN, CHORDC1, YAE1, WDR46, LSM6, TEN1, OR4F4, ELOB, NUDC, PRPF4, WDR5, NUP98, NCAPD3,
NVL, WDR55, RBM8A, ACTR1A, SNRNP25, HYPK, RPS12, NXF1, PABPC1, CTR9, SHQ1, PFDN2, POLE, NDOR1, SMC4, THAP1, NOB1, SFPQ, SMC3, DHX33, RNF168, TSG101, TTC4, CCT6A, EIF3M,
RPS13, COX5B, PMPCB, HNRNPU, ATP6V1G1, RPS3A, GINS3, TTI2, RPL19, FAM133B, NAA20, MRPL53, MTBP, PRELID3B, BARD1, ALG1, DNAJC8, ANAPC1, FBL, DARS1, RBM28, RBBP8, DMAP1, PAF1, NOP14,
MSTO1, BUD13, CENPA, RARS2, FAM86B1, SRCAP, EIF3H, ZNF830, NRDE2, TAMM41, ISCA2, MZT1, ORC4, ST20-MTHFS, OSTC, GGPS1, WDR7, VPS18, PPP1R10, SRBD1, RNF40, SBNO1, RBM48, HSD17B12, ELAC2,
ISY1, MED22, RFC5, NCBP1, RUMY2, POLD1, GPN3, UBA5, DPH6, ECT2, RIOK1, UQCRH, DDX27, SF3A3, IARS2, POLR3C, BYSL, CDC7, ARFRP1, CAPZB, RTTN, VCL, SGO1, E4F1, NFYC,
MMS22L, ZMAT5, ANAPC13, SAP18, SSU72, RTF2, VPS41, VPS33A, CDC42, SYF2, USPL1, THOC1, DNM2, MOK, EIF4EBP1, TAF8, BANP, UPF2, INTS6, INTS4, ANAPC5, NSMCE1, PPIA, EIF3D, CTNNBL1,
PWP1, ANAPC4, CACTIN, ANAPC15, RPL17, TRAPPC11, DDX51, NUP214, ZNHIT2, U2SURP, CPSF6, CCNK, YEATS4, NPAT, NAA15, CMTR1, SNIP1, TUBGCP3, PFDN6, BRD4, POLR2F, ACTR10, NPLOC4, PRMT1, NHP2,
NOC4L, SUPT16H, DPH1, EXOSC6, NPM1, TTC27, SENP6, ANKRD20A2P, CCT5, LSM3, IMP4, CHEK1, MED4, CCNH, SRP14, CCDC59, PAM16, FDXR, MED6, MRPS23, TM7SF2, ICE2, RPA2, POP1, GTF2A1,
EXOSC1, CDK11A, UBAP1, MRPL54, GLE1, RAD17, HINFP, GRWD1, SLU7, EFR3A, ALG14, NUBP1, GPS1, VPS35, KRABD5, ORC1, UBE2V2, RPL27A, MRPS6, RBM25, COPE, MAGOH, DDRGK1, CDK9, PTPN23,
STX5, IPO11, POLR1H, TUBE1, ZNF492, PTK2, MARS1, FOXD4, NAE1, GTF3C5, MRPS5, UBA3, ABCE1, BMS1, PNKP, SRSF1, TPI1, GPX4, INCENP, NOLC1, DHDDS, SUGP1, DOHH, HSPA14, KANSL3,
GAR1, DNAAF10, IPO9, SNRNP48, TGS1, KMT2B, DDX10, CMPK1, ATP6V1H, POLR2H, TREML2, DDX59, CHCHD4, KIF23, POLR3E, SCAP, GTF3C6, RNF4, TTK, INTS7, ARIH1, HSPA5, PSMC4, MRTO4, GET3,
NLE1, GSTT2B, TSEN2, PALB2, PRPF40A, NDUFAB1, RBBP4, ALYREF, SF3B1, LTV1, PSMD1, COPS3, ZC3H8, XPO5, RRS1, ZC3H18, MTPAP, ZBTB7A, TUBGCP6, ACACA, CDC5L, NCAPH2, SMNDC1, NMD3, RBM14,
SEC16A, ALG1L1P, ZNF816-ZNF321P, ZFC3H1, PREB, MGA, NPB, DICER1, GARS1, HNRNPM, CSTF3, RPL3, RPAIN, KRI1, BANF1, CFLAR, MRPL10, DNLZ, RPSA, MAT2A, CLK2, JUN, UFD1, MRPL38, PRMT5,
PHAX, CIAPIN1, EBNA1BP2, INTS8, CENPT, ACIN1, SNF8, CRLS1, DNAJA3, VPS13D, ATF4, ZNF676, SMN2, RPE, AQP7, COPZ1, PSMB7, TANGO6, NUP85, BRAT1, EMC7, PSMB1, XRCC3, RPS2, PRPF39,
TELO2, PSMG2, MED1, SNUPN, LINC03124, NDUFB6, EIF2B4, WDR73, EWSR1, DR1, FXN, MED9, USP8, MRPL34, PSAT1, MRPS34, FNTB, PGD, DIS3, GGTLC2, LETM1, CHMP3, NUP54, FAF2, NRBP1,
EFL1, GEMIN4, SRPRB, ZNF253, ANAPC10, TCOF1, RPL34, PGAM1, SDAD1, COG3, PPP1R15B, ARMC5, SLC25A3, ACTB, TRA2B, NUDCD3, UBE2I, EXOSC5, HEMK2, CMIP, RPAP3, SRRM1, SREBF1, WDR83OS, IL17D,
HNRNPH1, ATP6V1D, SDC3, WARS1, ELP1, SEPHS2, PNN, PABPN1, HNRNPCL1, AP1G2, XRCC1, RBM42, RPS21, NPIPA1, SDHD, SFSWAP, RFT1, GNL3, NDC1, SEC61G, RBMXL1, PYROXD1, YJU2B, MRPL33, RRN3,
MTRNR2L8, ILF2, TIMM13, MRPS14, PIK3C3, NCAPD2, GEMIN7, MST1, PSMG3, RTEL1, NMT1, NSMCE2, LCE1C, IPO13, DDI2, WNK1, TERF2, TUBB4A, VPS51, DDX19A, ARGFX, LAMTOR2, RTRAF, KLC2, VIRMA,
INTS1, VHL, CWC22, SYMPK, OSBP, RPRD1B, MRPL27, CHMP7, TXNRD1, MCM3AP, DCTN2, SNRNP40, ESS2, PHB2, URM1, MRPL14, PSMD12, RPL41, INS, TIMM44, EIF3G, MRPL35, ARID1A, SRSF10, NUP107,
ADSL, MED18, METTL1, ZNHIT3, LENG8, CDC73, SCD, RCL1, WDR4, IMP3, BRK1, MRPL49, PPIL2, H2BC13, TARDBP, MVD, POT1, METTL14, SLC25A10, RPS23, CWF19L2, RPL31, DDX52, DRG1, TPR,
CNOT9, RPL22L1, UTP11, CCT8, SETD1A, DNAJC11, PABIR1, EFTUD2, SASS6, SKP1, KPNA6, RAD51D, EIF1, NUP62, PRKRIP1, NRF1, MRPL1, NCKAP1, FDX1, DDX46, ZNF574, UBE2M, DDX23, NOL6, GOLGA6L1,
SMARCE1, IMPDH1, TAF10, CTU2, NDUFB8, TFB2M, HNRNPL, CDC40, WDR25, CENPP, RPP30, SART3, PIGX, STRAP, FH, POLR1F, RTF1, ATL2, ATMIN, GTF3C1, SPDYE2, CHMP4B, RANGAP1, DDX6, ADAT2,
BRCA2, KDM8, MRGBP, COQ4, COX6C, EXOSC2, RTKN, CDK2, COX15, SRP9, AP2S1, REV3L, UBE2N, CLSPN, VMA12, MRPL36, ENO1, STIMATE-MUSTN1, SPDL1, ARL4D, IGFBP3, SRRT, COG6, TMEM127, UQCRC2,
DCLRE1B, MAU2, PSTK, EIF2S2, ATP5F1E, TSPYL5, LAMTOR3, FARSA, EIF4A3, UPF3A, KIF18B, PALM2AKAP2, MED21, CEP152, MRPS21, IFITM3, PNO1, MED7, NEMF, RAD23B, BCAR1, CCND1, ATR, UTP23, SP2,
MED28, SACM1L, NOC2L, VEZT, SELENOW, KRTAP4-2, NOM1, KAT5, TBL3, C1D, METAP1, NGLY1, RPL28, TERF1, MRPL45, COPS8, TSEN34, DYNLL1, C19orf53, ZNG1C, UBE2S, SRSF6, CNOT1, NUP35, EXOSC10,
P3H4, LURAP1, SPTLC1, RBM15, KCNK12, KRTAP5-7, EEFSEC, MRPL43, NDUFA11, CAP1, SGF29, TFIP11, SDHAF2, ZNF335, GTF2H2C, RPUSD3, EXOSC7, DCTN4, AHCY, VPS28, ERAL1, CYCS, SUPT4H1, RPL15, RPS7,
NBPF3, PRRC2A, TUBGCP5, BRCA1, CTDP1, SKIC8, CPSF3, TUBD1, RNASEH2C, UBE2D3, MEPCE, EXOC3, WTAP, PRR5-ARHGAP8, CARM1, MRE11, GOLGA8K, HOXB9, RAD51, THG1L, NOP9, FRG2, CFDP1, TPM4, CHCHD2,
RPL29, ELP2, NAPG, HECTD1, HSCB, RRP7A, EMC4, MANF, PNPT1, MARCHF9, MRPS27, POC1A, ESF1, COX17, LINC02875, SKA3, ZNF24, PRAMEF17, CEP43, EIF4G2, MRPL57, FGFR1, TBCE, TTF2, PUM1,
TMEM167A, NBAS, MRPL55, SUGT1, CAPS, SURF6, EML2-AS1, KHDC4, ARGLU1, SPACA9, HMGN2, OIP5, USH1G, SPCS2, RNF8, EMC1, POLR1G, GMPS, TADA3, SH3PXD2A, PPP4R2, ZNF687, EARS2, FASTKD5, NAF1,
TMX2, MPHOSPH10, VMP1, STUB1, URI1, COQ5, CHMP1A, ATP5F1D, KBTBD2, RNF115, CXXC1, FDPS, PPARGC1B, RPLP1, NOL8, UTP3, H2BC6, MIMS1, LPA, CFAP77, NELFCD, SNAI2, FPGT-TNNI3K, TSC22D2, ABCB10,
NAT10, HJURP, RPAP2, ERCC4, ZCRB1, ULBP3, SNRPB2, H3C13, DOLPP1, SREK1, PTCD3, SMC6, DCTN1, LARP1, UTP18, NELFE, ACD, PLRG1, CYB5R4, H2BC21, ACOT12, TUBA1C, MIS12, HAUS8, UNC50,
SAMM50, KIF20B, SOHLH1, CHRNG, TADA2A, LPAR2, ASH2L, HARS2, RBM19, CHST10, AAMP, BPTF, WDR70, POLR3D, MRPL12, PEDS1-UBE2V1, SEC62, NDUFAF8, CACNB3, RPP38, GTF2H3, PPIL4, STIP1, TOX4, STAT5A,
EIF2B5, CDH5, PCDHA4, TRIM9, TULP1, PPP1CA, MBD4, INTS13, PAGR1, SPATA31A6, NIPA2, SSBP1, COG8, KLF7, RC3H1, SEC63, RNASEH1, LYRM2, TMEM38A, TRIR, HIRA, ELOC, ANKRD49, NFYB, OTOP1,
AFG2A, CLDN19, CCNL1, AQR, EXOC4, LRRC1, RPS19BP1, STPG2, MRPS24, SPOPL, ARF4, SON, CIAO2B, KLF1, TAF1D, CDK5RAP3, ATG4D
